# SEPSECS

Organism: Homo sapiens
Source: Harmonizome dataset LINCS L1000 CMAP CRISPR Knockout Consensus Signatures
Set type: gene perturbation
Association: gene-gene associations by differential expression of gene A following perturbation of gene B
Measurement: gene expression by L1000 assay

Sep (O-phosphoserine) tRNA:Sec (selenocysteine) tRNA synthase. The amino acid selenocysteine is the only amino acid that does not have its own tRNA synthetase. Instead, this amino acid is synthesized on its cognate tRNA in a three step process. The protein encoded by this gene catalyzes the third step in the process, the conversion of O-phosphoseryl-tRNA(Sec) to selenocysteinyl-tRNA(Sec).[provided by RefSeq, Mar 2011] (NCBI Entrez Gene Database, 51091)

Increased expression (250):
EIF5A, RPS4Y1, LGALS1, COL4A5, LCN2, IFITM1, SRGN, CPS1, CHN2, MDK, IFITM2, TRIB2, FST, AKR7A2, IFI6, IFITM3, POLR2I, BASP1, PEG3, SERPINE2, C1orf115, ETFB, GPX1, TFF1, AKR7A3,
SCG5, DCXR, RARRES1, SERPINB6, VNN1, KYNU, PROM1, AK4, ASRGL1, PBLD, HSD17B2, SFRP1, TCN1, ALDOB, DHRS7, NTS, CPVL, CYBA, ARID4A, FCN1, SNCA, S100A9, BST2, NUSAP1, CYBRD1,
RER1, PXMP2, MUC5AC, CRISP3, CBR3, KRT7, WNT5A, RNF167, COL6A3, TMEM147, GMDS, PLAAT4, COPS7A, PKIG, DLK1, COL4A6, NR2F1, ANPEP, AP2S1, ZFP36L1, NQO2, MGAM, EIF3G, SERPINA1, ANXA10,
CCL5, SNAP25, STOM, NKG7, EIF4EBP1, C1R, THBS1, TMEM160, MLPH, FKBP2, CD300A, CCDC85B, PDGFRA, TSPAN4, IQGAP2, ZNF593, IGFBP2, HNRNPL, COLEC11, NQO1, DMBT1, OGFOD3, SAT1, BAD, SNHG32,
TMC5, PRDX4, RNPS1, DEFA5, SLC44A4, CDC34, CD82, SRC, S100A7, TTC38, RPS5, TFF3, GOLGA8A, REG1A, C3, F2R, TAPBP, SLC6A8, MEIS1, DNAJC12, ACE2, GBA3, TECR, EDF1, NUDCD3,
OLFM4, NMU, FGFR3, PPM1H, MGLL, SURF1, VKORC1, AKR1A1, S100A12, TMEM14B, TUBB2A, IL2RB, ANXA6, ENO2, UQCRC1, COX8A, UROS, CD48, PPP1CA, LGALS13, EEF1A2, MACROH2A2, EFHD2, GYPC, LGALS2,
APMAP, KLRB1, STEAP1, FXYD3, SLC4A4, PIN1, DDIT4, BBLN, FMO1, MRPS16, GCHFR, UROD, LSP1, CAMP, GALNT6, CTSF, TESC, CREB3L1, SMARCD2, REG3A, RPL36, LYZ, NRN1, CXCL12, TPI1,
SLC1A1, PIPOX, RPS6KA1, BIRC2, AGTR1, ARF5, ENPEP, ARPC4, MYL6B, F2RL1, BUD23, TPM2, PDZK1IP1, ALDH1A3, SQOR, OGDHL, METRN, ATP5F1D, PRKCQ, SRPX, TGFB1I1, TPCN1, PSMB9, POLD2, TSPAN9,
G0S2, STOML2, SERPINA3, DENND2B, LOXL1, MAP2K2, GSTO1, HAMP, AP2M1, LTF, CXCL8, PPIE, CCL20, ISG15, MMP7, TSPAN15, FKBP1B, SDF4, S100A8, NUTF2, EYA2, SIVA1, DCN, KDM5D, RGS4,
KDELR1, TRMT112, CD59, ATP5MC2, ABHD6, MME, MYRF, ALDH3A1, SLC43A1, PBX1, NPTXR, CDCA4, HMBS, PRKCSH, SLC25A11, ABHD17A, RNASE1, TNFAIP2, AKR1B10, ABHD14A, ECI2, FOSB, PLBD1, BPHL, DMTF1

Decreased expression (250):
HSPA1A, GAB2, TXNDC9, POSTN, LSM5, STK26, HSPB8, PBX3, CCN2, CHD7, ZMIZ1, CMAHP, XIC, S100A10, FOXO1, FRS2, SNX7, EMP1, ID4, MALL, LMO3, TCTA, SMC1A, AFF1, RBM47,
ANKRD10, THBD, ANOS1, DCK, HIPK3, MNAT1, PMAIP1, UGDH, TIMP3, CHKB, TCF7L2, NDNF, CCN3, EXOC5, CLIC5, PAPSS2, CYP4B1, LIMCH1, SLC38A1, GNA13, SC5D, OSBPL11, RASA4, SIRT3, ABHD3,
SLC31A2, SERTAD2, CCNG2, CD55, NFATC3, TPD52, HMGCS1, ZBTB16, ARFGEF2, SCARB2, HSPA6, MYO5C, NIPBL, PTBP3, IDI1, SYNE3, CCL14, TRIB3, MAP3K2, MSLN, CD200, YWHAH, TLR4, SMPDL3A, UNC45A,
TSPAN7, RUBCNL, SERPING1, BPTF, SYBU, RPRD1A, PCDH9, SNTB1, ENTREP1, KTN1, MAPKAPK5, HACD3, ASCL1, APOLD1, ATAD2, SCEL, PALLD, KRT15, CAB39, ROCK1, MAMLD1, ADGRL2, TTC39A, VAMP8, CAPRIN1,
TMEM131, MPPED2, RASL12, NDRG1, CHST11, CELF2, SGPP1, SIX1, SPTAN1, TNNC1, MYB, UXS1, HBP1, EGR2, ADGRF5, UCHL1, SFTPC, RHOB, SPP1, MYOF, ATP6V1C1, PCP4, CALCA, NCOA3, DLD,
DOCK9, BAG3, ERBB4, SLC26A2, PPL, SDC2, KIF14, ELMO1, CDC50A, NOTCH2, KDM6A, MOB4, KBTBD11, SMAD2, ABAT, IL1R2, SLC39A6, EDNRB, CCT5, GAB1, TACC2, TEK, EMCN, CLIP1, PDCD10,
ESRP1, CTNNA1, ME2, COBLL1, C1orf56, IGSF1, TTN, PON3, KRCC1, EDEM1, GEM, SEC24B, TMEM100, PELI1, PLPP1, MYH11, TENT5A, PHLPP1, NKX2-1, NRAS, PDLIM1, NEK7, ZNF43, RHBDF1, CCL18,
MCM10, SERINC5, SPEN, SYNM, GADD45A, UPF2, HTATIP2, WNK1, SVIL, NNT, MXD1, PPP1R12A, NFAT5, RRAGD, AHCYL2, RPP38, TMED5, LMAN1, XYLT1, SCNN1B, SELP, MRPL36, FLI1, CCNC, ACOX1,
CHP1, SATB2, EIF2AK3, RREB1, PALS1, SOS1, TCERG1, HECA, LYRM2, AUTS2, DLAT, MAP3K1, KDR, KPNA4, SQLE, RPS6KA3, GMFB, ZFR, NEMP1, KRT14, AKAP8, DOP1B, EMC2, SCN3A, CALML3,
FLT1, DNMBP, CASP7, KRT18, ARHGAP44, SRSF1, PUF60, AMACR, DCLRE1C, GPRC5A, SPON1, GNA14, RNF111, MATN2, ABI1, TMOD3, UVRAG, FZD7, CYP1B1, TAOK3, KCTD12, FAR2, ARHGAP12, ALAS1, CEACAM7

Link: https://ncbi.nlm.nih.gov/gene/51091
